Organism: Homo sapiens
Source: Enrichr library RummaGEO DrugPerturbations 2025
Set type: genes differentially expressed after treatment with a drug or compound
Resource: https://rummageo.com/

Up-regulated or higher (309):
PPP2R2C CXCR2 CLDN17 SOWAHC TENT5B CSF2RB SHISA6 DHRS1 HOMER2 TMBIM1 SH3RF2 TNNI2 TMEM63C PYM1 MTMR9 LCE5A NRTN CTNNBIP1 FBXO2 MARCO CDH17 NUP62CL MKNK2 TMOD3 PLEKHG3
SACK1F CPT1B CATSPER2 MREG SLC2A1 BAG3 TOR2A RHOV LTB4R ATP6V0A4 NFE2 ZNF185 NSG1 ATP13A2 PLXNB1 AK4 CRYBB3 HSD17B10 SERPINB11 PRAG1 CYP27C1 LCE1D DAAM1 STARD10 C22orf23
ILDR1 ADGRL1 PDE7A CES4A ENDOD1 PLD2 CD164L2 TUFT1 ASGR2 SLC16A13 SEMA4B FAM241A PSG7 KANK4 SLC26A9 CD9 SOX9 BUB1B-PAK6 XK KRT27 CEP170B SLITRK6 PRSS16 SEMA3F ZNF385A
SLC35A3 GSDMC GP6 BAIAP2L1 PIP4K2C UBE2D2 ITGAM ZNF440 DDR1 RAB6A MALL TNK2 FBXL18 LCE4A ZFYVE21 LCE6A TYSND1 GNAL ADAM15 MMRN2 CEBPG BDH1 SLC27A4 COL9A3 IFFO2
ATP6V1F FAM89A PLS3 PATJ TGM3 PARD6G ARHGAP27 KIF21A LCE1A CNKSR1 RIGI PEX3 SEC14L2 SIRT7 GALNT3 MYORG OVCH2 DEFB1 CNTNAP2 TBC1D14 PERP MAGEA11 TMEM54 FOXN1 MINK1
YBX3 SMUG1 MYOM2 LCE2B PYDC1 PPP1R13L KCTD15 EPB41L4B TRPV3 KRT2 ZBTB7A IFI30 DYNC1I2 BTC CLDN16 NDUFC1 EPHA1 DUSP18 AP1S3 TDRD15 SCO2 KLHL21 PGLYRP2 ARHGEF5 CYTH1
WNT10A NLK GLOD4 DTX2 PNPLA4 ZAN BLZF1 SLC2A9 PCSK7 PLK2 PCYT1A INPP5D ABITRAM SULT1C3 CAPN1 ROGDI TFAP2A CDHR1 CYB5R1 SLC20A2 DHRS11 IL20RB NMU SHTN1 CD244
TMEM134 NHSL1 SPINK4 PLA2G3 CA3 ELOVL1 SMPDL3B ERCC6 RCAN3 RAB7B CDC42SE1 RNF187 GRTP1 YWHAZ EMB BHLHE40 PKP1 LCE2C MAPK13 CNOT6 NECTIN1 UBE2K LTB4R2 PRB2 ARHGEF35
FRMD4B PROM2 ASTL MARVELD3 LCE2D MTSS1 NELL2 SLC10A6 BAIAP2 RGS12 SYCN SFTA2 UBAC1 FHDC1 PICK1 HIBCH INKA1 MAST4 SOX2 DSPP PRKCH OTOP3 ALS2CL CXCL16 TMEM102
SEMA4A ARL14 GLB1L3 FURIN ABCA7 PPP4R1 HSPA4L SACK1H HMGCS2 ARHGEF4 LAD1 PSG2 RPS28 STAMBP WDR47 HACD2 CYP2C18 PPP1R14C DOK4 KLK1 KDM1B MARVELD2 ZBTB7B NIPSNAP3A PLEKHA1
ACOT11 GIPC1 RAB3D BAK1 PPIP5K1 CHMP1A RAB7A LGALS9C RAB38 SELENOW ANKEF1 LRRC1 EVPLL CLTB DOCK6 CES5A TXK GPR37 TH DSG1 EIF1AX ARRDC1 SERPINA12 KLF5 C10orf95
MRS2 TMEM273 LGALSL ARRDC5 HOXB2 RNF149 IRF5 NBEAL2 SGPL1 EPS8L2 RIC3 HOOK2 LYPD3 IL17RE TUBB2A DNAJA4 LCE3C PSORS1C2 BTBD10 CMAS BBLN LCE1F PFKFB2 NHSL3 RNF19B
FAM110A KCNK6 AHNAK2 CHD7 COPS5 GRHL2 SH2D3A MBD1 DUOX1

Down-regulated or lower (259):
ABCA2, ABCB6, ABCD1, ABI2, ABL1, ACE, ADGRA2, AGTR1, AIFM2, AKT3, ALDH3B1, ANKRD10, ANKRD28, ANKRD40, ANXA6, AREG, ARHGEF25, ARHGEF40, ARMCX4, ATF3, ATP11C, ATP6AP2, B3GAT3, BMP2, BMPER,
BRSK1, C14orf132, C1orf198, C5, CADPS2, CALHM5, CAPN5, CBX6, CCN4, CDC50A, CDHR3, CDK14, CDKN2C, CERCAM, CFH, CGGBP1, CHCHD10, CHKA, CHPF2, CLCN6, CLEC11A, CLIC4, CLIC6, CNTLN, COL13A1,
COL6A1, COL6A2, COL6A3, CPED1, CRTAP, CSF1, CTHRC1, CTSB, CXCL2, CXCL3, DACT3, DAGLA, DCHS1, DCLK2, DDAH1, DDR2, DDX3Y, DEMA1, DENND5A, DIO3, DNAJC18, DPP7, DPYSL3, DZIP1, DZIP1L,
EFEMP2, EMILIN1, EMILIN2, ENG, ENPP1, EPS8, FAM114A1, FAM162B, FAM20C, FAM3C, FAR2, FARP1, FERMT2, FEZ2, FGFR1, FIP1L1, FKBP7, FKBP9, FN1, FOXF1, FOXQ1, FUT8, FZD2, GAS1, GATA2,
GBE1, GGCX, GJD3, GLMN, GNG2, GOLM2, GPR176, GPX8, GSTM1, GSTM4, GUCY1B1, GUSB, HDAC7, HECW2, HEXB, HLA-E, HRCT1, HS2ST1, HSD17B11, HSPA1A, ID2, IFT38, IGF2, INPPL1, ITM2C,
KCNK2, KLHL15, LAYN, LHFPL6, LHX2, LIF, LIN54, LMO4, LNX1, LOXL1, LOXL3, LRRC32, M1AP, MAN1A1, MAN2B1, MAP1B, MED16, MEGF8, MEIS1, MGRN1, MLLT3, MMP27, MRAS, MRGPRF, MSRB3,
MYL9, MYLK, NACAD, NAGLU, NEK9, NEXN, NHERF2, NID2, NLRP4, NR4A2, NRP1, NSMAF, NUCB1, OSBPL5, PAPPA, PCDHA4, PCNX4, PDPR, PDZK1, PDZRN3, PEX6, PGRMC1, PHF20, PHTF1, PID1,
PIGT, PLCG1, PLCL2, PLP1, PLXNC1, POGLUT3, POLR3GL, PRCP, PRKAA2, PRKCA, PRKD1, PRRX1, PTBP2, PTGS2, PTPN18, PTPRD, PTPRQ, PURA, QKI, RAB23, RBPJ, RGS3, RHOQ, RNF169, RSF1,
RUNX2, RUSF1, S100PBP, SALL1, SAMD4A, SAR1A, SARM1, SCARA3, SEC22B, SELENOF, SEPTIN2, SGCE, SH3RF3, SHISA4, SIM1, SLC27A1, SLC2A10, SLC39A7, SLC43A1, SORCS2, SP3, SPECC1L, SRPX2, ST6GALNAC4, STARD13,
SYT12, TACC1, TBX15, TFPI, TGOLN2, THY1, TIGD2, TMED7-TICAM2, TMEM263, TMEM39A, TMEM94, TMTC1, TMTC4, TNS1, TOX2, TP53BP1, TRAF5, TRO, TSPAN5, TXNDC15, UAP1L1, UBA7, USP11, USP9Y, VASH1,
VAX2, WIPI1, WTAP, ZEB2, ZMYND11, ZNF22, ZNF367, ZNF503, ZNF516

Gene list: GSE184892 0 V 2 TREHALOSE HUMAN
Study: GSE184892
